Gene list: Aconitine-0.9 mg/kg in CMC-Rat-Heart-5d
Species: Rattus norvegicus
Database: Enrichr library DrugMatrix
Set type: genes differentially expressed in rat or human cells and tissues after a compound
Resource: https://ntp.niehs.nih.gov/drugmatrix/

Up-regulated or higher (275):
Acadm, Acads, Ackr3, Acox1, Acsl1, Acta1, Adora3, Adra1b, Akap17a, Akt1, Akt2, Alas1, Ankrd9, Anxa5, Ap2m1, Aph1a, Apoe, Apoo, Aqp7, Arhgap21, Atp1b1, Atp5f1d, Atp5mc2, Atp5mf, Atp5pb,
Atp5po, Atp6v1f, Bckdhb, Bckdk, Bhlhe41, Bltp1, Bola3, Bri3, Bsg, C13h1orf115, C17h6orf62-ps1, C19h1orf198, C1qbp, Cacna2d1, Calm2, Canx, Casq2, Ccng1, Cd36, Cd63, Cd74, Chchd3, Chkb, Cidea, Clic5,
Clu, Coa5, Col6a1, Copb2, Coq9, Cox5a, Cox6a2, Cpt1b, Cpt2, Crat, Cryab, Csde1, Ctbp1, Cyb5b, Cycs, Dapk1, Decr1, Dek, Dennd2b, Dhrs7c, Dkk3, Dlat, Dnaja2, Dnajb9, Dock9,
Dohh, Dram2, Dsp, Dstn, Eci3, Egln3, Eif5, Eif5b-ps1, Fam111a, Fat1, Fblim1, Fez2, Fh, Fmc1, Foxa3, Gatad2b, Gclm, Gdi2, Git1, Glod5, Gmpr, Gnpat, Golga4, Gpsm1, Grn,
Gyg1, Hadh, Hadhb, Herpud1, Hipk2, Hmga2, Hp1bp3, Hrc, Hsd17b12, Hspa5, Idh3g, Inhbe, Isca1, Isg20l1, Jam2, Jup, Kcna2, Kcnj8, Kcnk3, Kmt2b, Lamb2, Lamp1, Lamtor1, Lman1, Lnx1,
Lrpprc, Mag, Map4k2, Mbtps1, Me1, Me3, Med1, Mef2a, Mif, Mllt6, Mlycd, Mmp2, Mrpl18, Mrps14, Mrps18b, Mrps31, Mybpc3, Myh9, Myl3, Mylk3, Naxe, Ndrg4, Ndufa10l1, Ndufs7, Ndufv2,
Nedd4, Nexn, Ngdn, Nit2, Npc2, Npm1, Nudt4, Obscn, Pabir1, Pcca, Pccb, Pcsk6, Pcsk7, Pdk1, Pdp1, Pecr, Pfkm, Pgap4, Pgm1, Pgm5, Phb2, Phlda3, Phldb1, Phpt1, Plec,
Plekhb2, Plk2, Plpp3, Plpp7, Plxnd1, Popdc2, Ppfibp1, Ppif, Ppm1b, Ppm1f, Ppp1cb, Ppp1cc, Ppp3r1, Prdx2, Psma4, Psmd11, Psme1, Pts, Pttg1ip, Qki, Raly, Rangrf, Retsat, RGD1561181, Rgs5,
Rpl10, Rpl39, Rpl6, Rps10, Rps11, Rps15, Rps17, Rps3a, Rps6, Rpsa, Samm50, Schip1, Scn1b, Scp2, Selenbp1, Selenop, Selenow, Septin2, Sgcb, Sgta, Sh2b1, Slain2, Slc12a7, Slc16a1, Slc25a20,
Slc25a3, Slc25a4, Slc2a4, Slc6a8, Sln, Smad5, Smim7, Spag9, Sparcl1, Spop, Sptbn1, Src, Srrm2, Srsf5, St3gal5, Stau1, Suclg1, Sulf2, Swi5, Tacr1, Tle5, Tmed2, Tmed4, Tmem38a, Tmem41a,
Tmem82, Tnni3, Tnni3k, Tpd52l1, Tpm1, Tpm4, Tpt1, Trak2, Trim35, Tsc22d4, Tspan12, Tuba1b, Tubb4b, Unc119, Usf2, Uso1, Vdac2, Vegfb, Vezf1, Vps51, Wbp2, Wdr83os, Wipf3, Ywhag, Ywhah

Down-regulated or lower (325):
Pfdn1 Rapgef5 Cox7b Hrg Casq1 Trex1 Eif4a1 Esd Ppp1r14c Cavin3 Pgk1 Akr1b1 Auh Tmpo Vim Oxa1l Depp1 Mgp Mrpl21 RGD1563521 Luc7l2 Eif4g2 Gadd45a Ap1s2 Timp4
Pnp Snw1 Mrpl42 S100a16 Wdr13 Atp6ap2 Adamts1 Ddi2 Park7 Kgd4 Dnlz Iqsec2 Hmgn1 Dpagt1 Etfb Sod1 Uqcrh Mrpl15 Txn1 Stat3 Cfap20 Prps1 Inpp5a Rtl8a Phospho1
Atf3 Acta2 Afg3l2 Sub1 Col4a1 Ybx1 Psme4 Rock2 Tmem11 Fhl1 Serbp1 Pdlim1 Sert1 Mrfap1 Flna Coprs Pdk2 Rab29 Arid2 Lgals3bp Igfbp5 Adamtsl4 Cdc50a Ivns1abp Tprg1l
Ndufb8 Polr2i Emc6 Zfand6 Pacc1 Ccdc47 Paqr6 Pnpla2 Ola1 Prph Tmem147 Wsb2 Pfdn5 Tmem204 Pnrc2 Thap3 Adprs Hprt1 Hspb7 Rnpep Bpnt1 Trappc1 Acadl Tyrobp Rhoc
Vegfa Sypl1 Lmod2 Sorbs2 Btg2 Pyroxd2 Ccn2 Banf1 Rrad Fabp4 Rps20 Wbp1l Mrps24 Ubl3 Gabarap Ddc Glul Mrps30 Ube2b Sdf4 Lum Dus1l Lamtor3 Zfp36 Ndufa3
Nrep Abhd14b Churc1 Dusp11 Rgs2 Rnps1 Nap1l4 Plaa Mrps5 Dynll1 Sh3bgr Lage3 Gpc1 Mrpl45 Eef1b2 LOC685548 Rps19 Mrpl30 Isyna1 Mpc1 Alas2 Adprhl1 Gadd45gip1 Anp32a Cs
Nnt Zc3h15-ps3 Snx3 Nme2 Ckm Tmcc2 Penk Macrod1 Dcn Psma6 Ugp2 Tbca Usp5 Cisd1 Rbis Hsbp1 Dnajc15 Dot1l Ndufa5 Uqcrc2 Atp5f1a Hspa8 Dhrs11 Ldhb Mrps7
LOC690109 Son Enc1 Med25 Tns1 Nufip1 Cyb5a Cavin2 Fbxo9 Stmn1 Ldhal1 Tcp11l2 Lsm14a Fgl2 Atp5f1c Top1 Tgoln2 G3bp2 Tarbp2 Efnb3 Hbs1l Btbd1 Sec11c Tppp3 Cr1l
Arl2bp Ndufb11 Ehd2 Mrps18a Nptxr Acaa2 Hspe1 Sec23b Slc4a1ap Agrn Napa Fos Mrpl11 Efr3a Ppp1ca Ccni Cox8b Txnip Vdac3 Rxrg Hibadh Commd8 Tspan3 Ndufs2 Psmb10
Prkar1a Btf3 Snx5 Csrp3 Ifrd1 Sparc Nlgn2 Kank1 Atp5mc3 Cbx5 Nrbp2 Ccdc141 Fth1 Mrps35 Mxd4 Dnpep Rnf114 Timm21 Ankrd13c Atp6v0b Cops4 Doc2g Fam98a Ndufb5 Pdlim3
Uba2 Trim72 Scn7a Myadm Sdhb Pdk4 Osbpl9 Araf Clpp Rpl23 Ppargc1a Ca14 Aldh6a1 Itga7 Amfr Urod Sirt5 Cox14 Hnrnpm Baiap2 Immt Xirp1 Psmb7 Sertad1 Mfn2
Trnt1 Amhr2 Clpx Ubl4a Dab2ip Jun Ndufb7 Rpl12 Eln Guk1 Spink8 Arf4 Ybx3 Sod2 Actn2 Rps8 Itgb1bp2 RT1-Da Cebpd Dynll2 Col4a5 Hspb6 Dennd5a Lmcd1 Pecam1
Sorbs1 Cdkn1a Abra Mtus1 Nr3c1 Mrpl9 Otud4 Fcf1 Tsc22d1 Akr1a1 Ankmy2 Lias Cox18 Tcp1 Tagln2 Ppp1r3c Ywhae Mat2b Ppp2ca Ran Fhl2 Rpl29 Tnfrsf12a Col6a3 Atp6v0e2
